Gene list: CPC009 A549 24H-BRD-K61981833-10.0
Species: Homo sapiens
Database: Enrichr library LINCS L1000 Chem Pert
Set type: genes differentially expressed after treatment with a drug or compound
Resource: https://clue.io/

Up-regulated or higher (74):
- ACSF2 (acyl-CoA synthetase family member 2)
- ACTL7A (actin like 7A)
- ADAMTS8 (ADAM metallopeptidase with thrombospondin type 1 motif 8)
- ADRA1A (adrenoceptor alpha 1A)
- AGL (amylo-alpha-1,6-glucosidase and 4-alpha-glucanotransferase)
- APMAP (adipocyte plasma membrane associated protein)
- ARF6 (ARF GTPase 6)
- ASF1A (anti-silencing function 1A histone chaperone)
- ATP6V0A1 (ATPase H+ transporting V0 subunit a1)
- ATP8B2 (ATPase phospholipid transporting 8B2)
- BDH2 (3-hydroxybutyrate dehydrogenase 2)
- BNIP3 (BCL2 interacting protein 3)
- CARD8 (caspase recruitment domain family member 8)
- CBLB (Cbl proto-oncogene B)
- CDC14B (cell division cycle 14B)
- CETN3 (centrin 3)
- CLCNKB (chloride voltage-gated channel Kb)
- CLDND1 (claudin domain containing 1)
- CLEC1B (C-type lectin domain family 1 member B)
- CNPPD1 (cyclin Pas1/PHO80 domain containing 1)
- CR2 (complement C3d receptor 2)
- CYP1A2 (cytochrome P450 family 1 subfamily A member 2)
- DENND2D (DENN domain containing 2D)
- DICER1 (dicer 1, ribonuclease III)
- DPYSL4 (dihydropyrimidinase like 4)
- DYRK2 (dual specificity tyrosine phosphorylation regulated kinase 2)
- ECPAS (Ecm29 proteasome adaptor and scaffold)
- EIF4E (eukaryotic translation initiation factor 4E)
- ENPP1 (ectonucleotide pyrophosphatase/phosphodiesterase 1)
- ENTPD4 (ectonucleoside triphosphate diphosphohydrolase 4)
- EPHA3 (EPH receptor A3)
- FAM234B (family with sequence similarity 234 member B)
- FMR1 (fragile X messenger ribonucleoprotein 1)
- GMFB (glia maturation factor beta)
- GPC1 (glypican 1)
- HLA-DRA (major histocompatibility complex, class II, DR alpha)
- HMOX1 (heme oxygenase 1)
- IDUA (alpha-L-iduronidase)
- IFNAR1 (interferon alpha and beta receptor subunit 1)
- IL16 (interleukin 16)
- ITGA8 (integrin subunit alpha 8)
- ITIH4 (inter-alpha-trypsin inhibitor heavy chain 4)
- ITSN1 (intersectin 1)
- JAM2 (junctional adhesion molecule 2)
- KBTBD11 (kelch repeat and BTB domain containing 11)
- KIAA0087 (KIAA0087 lncRNA)
- KIAA0319L (KIAA0319 like)
- KRT31 (keratin 31)
- LILRA2 (leukocyte immunoglobulin like receptor A2)
- MAB21L1 (mab-21 like 1)
- MBNL1 (muscleblind like splicing regulator 1)
- MLNR (motilin receptor)
- NCKAP1 (NCK associated protein 1)
- NOL7 (nucleolar protein 7)
- NOP14-AS1 (NOP14 antisense RNA 1)
- NPRL3 (NPR3 like, GATOR1 complex subunit)
- NQO2 (N-ribosyldihydronicotinamide:quinone dehydrogenase 2)
- NRXN2 (neurexin 2)
- PNLIPRP2 (pancreatic lipase related protein 2 (gene/pseudogene))
- PUM3 (pumilio RNA binding family member 3)
- PUS7L (pseudouridine synthase 7 like)
- RTN3 (reticulon 3)
- SOS2 (SOS Ras/Rho guanine nucleotide exchange factor 2)
- TAF7L (TATA-box binding protein associated factor 7 like)
- TCP10L3 (t-complex 10 like 3 (pseudogene))
- THPO (thrombopoietin)
- TMEM230 (transmembrane protein 230)
- ULK2 (unc-51 like autophagy activating kinase 2)
- VIPAS39 (VPS33B interacting protein, apical-basolateral polarity regulator, spe-39 homolog)
- ZFAND5 (zinc finger AN1-type containing 5)
- ZWILCH (zwilch kinetochore protein)
- ZWINT (ZW10 interacting kinetochore protein)
- ZXDB (zinc finger X-linked duplicated B)
- ZXDC (ZXD family zinc finger C)

Down-regulated or lower (111):
AP3S2, HFE, TSKU, CASP3, AGK, CAPZB, ADSL, ACAT1, FKBP15, C2, IPO13, EPHB1, TLCD3A, EXT2, CACNB1, RAB4A, FST, STAMBP, ANGEL1, HNRNPH2, ATF4, PAK6, LSR, EHD1, LINC00588,
LAGE3, PLA2G4A, AOAH, CNGB3, CORO1A, PPIG, HMGCS1, BZW1, ATF7IP, DBP, FBRS, STUB1, CEACAM1, ETS2, PCLAF, CHRNG, VAT1, CGREF1, ATP2C1, CYP4A11, GAS1, BTK, INPP1, TPD52L2, IL1B,
HK1, NPRL2, ARL3, DYNLL1, RXYLT1, MRPS2, BLCAP, HOXD10, ACOX1, CAPN10, FBN1, SGF29, CYP2R1, RAC2, ACTB, FSHB, PSME3IP1, PRB1, B9D2, HS2ST1, MAMLD1, HCG4, KHDC4, BCAN, NTRK2,
FEZ2, DENR, AKR1C1, COPZ2, CHD8, ESYT1, CAPNS1, ACTN2, SKIC2, CYB561, ADM, GFI1B, PCK2, FLT1, EID1, CPNE6, CPS1, BAHD1, UBE2L6, ZMIZ1, GYG2, BABAM2, LINC01558, MELK, PLEKHJ1,
GNPDA1, LAMA3, GSTZ1, CXCR4, CAPRIN1, BCAT2, BFSP2, CTSD, PSME2, RAB3GAP1, CYB5B
